Gene set: trichostatin A-3872
Species: Homo sapiens
Database: Harmonizome dataset CMAP Signatures of Differentially Expressed Genes for Small Molecules
Set type: small molecule perturbation
Association: gene-small molecule associations by differential expression of gene following small molecule perturbation
Measurement: gene expression by microarray

Increased expression (100):
ARC, TJAP1, COL16A1, PPP3R1, PARVA, BAX, NEUROG2, PSG6, TBXA2R, BRINP2, PARP3, TTC39A, ABCB4, GRIK5, TEF, EGR1, FBXL8, SLCO1A2, INHBE, AJAP1, MBD2, TERT, CDC25C, CA5B, GGT1,
ITPK1, YY1, CACNA1A, PLEKHH3, GK, CYP4F12, ARVCF, HTR3B, SSTR1, CYP2A6, SLC12A4, MMP13, PDE10A, IFIT1, ICOSLG, CHRNB2, MAGOH2P, IFI6, H3C2, FAXDC2, ZNF230, RPS6KA2, ESS2, NPY4R, CAMK2B,
SP100, ING1, CDC42, IFITM1, ACRV1, NDUFAF5, TRIB2, SUN1, IFI27, SEL1L, N4BP2L2-IT2, RBM5, NPHS1, OBSL1, GPR137, PKP2, RECQL5, ACTG2, TRPV1, PIP5K1A, RB1, CREBBP, SATB1, RUSC2, TPSG1,
HAND1, MMP25, ELOVL5, PDPN, ABCC8, TSPOAP1, BLTP1, FBXW10B, SSX3, ARR3, HMGN5, MS4A1, FXYD5, LDLRAD4, LAT2, GML, LRP12, TAOK2, DLC1, SPTBN5, CLCN7, ITIH2, MYOZ1, RAB40C, C4BPA

Decreased expression (98):
- A1CF (APOBEC1 complementation factor)
- ABHD18 (abhydrolase domain containing 18)
- ACAD10 (acyl-CoA dehydrogenase family member 10)
- ACBD4 (acyl-CoA binding domain containing 4)
- AFAP1 (actin filament associated protein 1)
- AGMAT (agmatinase (putative))
- ANP32A-IT1 (ANP32A intronic transcript 1)
- B3GNT3 (UDP-GlcNAc:betaGal beta-1,3-N-acetylglucosaminyltransferase 3)
- BICDL1 (BICD family like cargo adaptor 1)
- C3 (complement C3)
- CCNK (cyclin K)
- CD3D (CD3 delta subunit of T-cell receptor complex)
- CD83 (CD83 molecule)
- CDC42EP1 (CDC42 effector protein 1)
- CDK6 (cyclin dependent kinase 6)
- CES3 (carboxylesterase 3)
- CLCN2 (chloride voltage-gated channel 2)
- CLSPN (claspin)
- CSF1R (colony stimulating factor 1 receptor)
- CTC1 (CST telomere replication complex component 1)
- CYP17A1 (cytochrome P450 family 17 subfamily A member 1)
- DGAT1 (diacylglycerol O-acyltransferase 1)
- DNAJC28 (DnaJ heat shock protein family (Hsp40) member C28)
- DPY19L1P1 (DPY19L1 pseudogene 1)
- DRD1 (dopamine receptor D1)
- ERCC2 (ERCC excision repair 2, TFIIH core complex helicase subunit)
- ERCC6 (ERCC excision repair 6, chromatin remodeling factor)
- ERN2 (endoplasmic reticulum to nucleus signaling 2)
- ERO1A (endoplasmic reticulum oxidoreductase 1 alpha)
- ETAA1 (ETAA1 activator of ATR kinase)
- FAM86C1P (family with sequence similarity 86 member C1, pseudogene)
- FARP2 (FERM, ARH/RhoGEF and pleckstrin domain protein 2)
- FKRP (fukutin related protein)
- FLCN (folliculin)
- FLJ11710
- FMOD (fibromodulin)
- GCNT2 (glucosaminyl (N-acetyl) transferase 2 (I blood group))
- GFI1 (growth factor independent 1 transcriptional repressor)
- GID4 (GID complex subunit 4 homolog)
- GLB1L (galactosidase beta 1 like)
- GRTP1 (growth hormone regulated TBC protein 1)
- GUSBP3 (GUSB pseudogene 3)
- HIVEP3 (HIVEP zinc finger 3)
- IL12RB1 (interleukin 12 receptor subunit beta 1)
- KDM5C (lysine demethylase 5C)
- KLF3 (KLF transcription factor 3)
- KRI1 (KRI1 homolog)
- KRT13 (keratin 13)
- LINC03124 (long independently transcribed non-coding RNA 3124)
- LMBR1L (limb development membrane protein 1 like)
- LRRC37A3 (leucine rich repeat containing 37 member A3)
- LYL1 (LYL1 basic helix-loop-helix family member)
- MAOB (monoamine oxidase B)
- MCOLN1 (mucolipin TRP cation channel 1)
- MMP17 (matrix metallopeptidase 17)
- MTNAP1 (mitochondrial nucleoid associated protein 1)
- MUC3A (mucin 3A, cell surface associated)
- NDUFAF7 (NADH:ubiquinone oxidoreductase complex assembly factor 7)
- NOL10 (nucleolar protein 10)
- OR7E156P (olfactory receptor family 7 subfamily E member 156 pseudogene)
- PCDHGA8 (protocadherin gamma subfamily A, 8)
- PLA2G3 (phospholipase A2 group III)
- PLD2 (phospholipase D2)
- PLEKHF1 (pleckstrin homology and FYVE domain containing 1)
- PODNL1 (podocan like 1)
- POM121 (POM121 transmembrane nucleoporin)
- PRRG4 (proline rich and Gla domain 4)
- PTTG3P (pituitary tumor-transforming 3, pseudogene)
- RALGPS2 (Ral GEF with PH domain and SH3 binding motif 2)
- REPS2 (RALBP1 associated Eps domain containing 2)
- SCN1B (sodium voltage-gated channel beta subunit 1)
- SCRN3 (secernin 3)
- SIGLEC15 (sialic acid binding Ig like lectin 15)
- SIX1 (SIX homeobox 1)
- SLC2A11 (solute carrier family 2 member 11)
- SLC44A1 (solute carrier family 44 member 1)
- SP1 (Sp1 transcription factor)
- STON1 (stonin 1)
- TBC1D19 (TBC1 domain family member 19)
- TBC1D2 (TBC1 domain family member 2)
- TEP1 (telomerase associated protein 1)
- TFAP4 (transcription factor AP-4)
- TH (tyrosine hydroxylase)
- TLR2 (toll like receptor 2)
- TMEM121 (transmembrane protein 121)
- TMPRSS3 (transmembrane serine protease 3)
- TOM1 (target of myb1 membrane trafficking protein)
- TTLL1 (TTL family tubulin polyglutamylase complex subunit L1)
- TUBA3C (tubulin alpha 3c)
- USP6NL (USP6 N-terminal like)
- VPS50 (VPS50 subunit of EARP/GARPII complex)
- WLS (Wnt ligand secretion mediator)
- ZBTB22 (zinc finger and BTB domain containing 22)
- ZBTB48 (zinc finger and BTB domain containing 48)
- ZNF350 (zinc finger protein 350)
- ZNF446 (zinc finger protein 446)
- ZNF669 (zinc finger protein 669)
- ZNF76 (zinc finger protein 76)
